Set: Insoluble Proteins Decreased In Brain Of 8 Wk R6/2 Mice Vs WT PMID29166617
Species: Homo sapiens
Database: Enrichr library HDSigDB Human 2021
Study: PMID:29166617
Set type: gene signatures collected for Huntington's disease research
Resource: https://www.hdinhd.org/

Genes (49):
CNKSR3, KHDRBS2, CNKSR2, TRIO, PSD3, MAST3, TRAPPC8, ABI1, ADCY9, PLEC, RAPGEF4, UBXN6, VCPIP1, KCNQ2, IL1RAP, UNC13B, JCAD, DGKZ, ITSN2, RAPGEF3, SHANK2, DIAPH2, TUBA4A, SPTB, KHDRBS1,
INPP5J, ITPKA, NAV1, PRKCG, WASF1, UNC13A, SEPTIN5, DLGAP3, SYT7, KIAA1549L, KCNQ4, RPH3A, SEPTIN1, PRICKLE1, MYH10, SPTBN2, RALY, PPP3CA, KCNMA1, LCMT2, BCR, MADD, PRICKLE3, TEX2
